# AS-604850

Organism: Homo sapiens
Source: Enrichr library LINCS L1000 Chem Pert Consensus Sigs
Set type: genes differentially expressed after treatment with a drug or compound
Resource: https://maayanlab.cloud/sigcom-lincs/#/Download

Up-regulated or higher (245):
ADAMTS1, ADH1B, ADIPOQ, ADIRF, AGAP1, AK1, AKR1C2, AKR1C3, ALDH3A2, AMACR, AMIGO2, AMOTL2, ANP32A, ANP32E, AOPEP, APBB2, APH1A, ARHGAP32, ASPN, ATP11B, ATP5MG, ATRAID, AURKB, AUTS2, BCLAF1,
C1QTNF3, CADM1, CALM3, CAPN2, CASP10, CAVIN3, CCDC86, CCND2, CCR2, CCR5, CD2, CD69, CDC25A, CDH17, CEACAM6, CEP57, CERS2, CFB, CKAP4, CKB, CLC, CLEC5A, CLTB, CLTC, COA3,
COBLL1, COL3A1, COL9A2, COX8A, CPA3, CREB1, CSF2RB, CTSZ, CXCL10, CXCL11, CXCL12, CXCL14, CYLD, DACH1, DCLK1, DDX3Y, DIXDC1, DNAJC12, EDF1, EFNB2, EGFL6, EGR1, EHD1, EIF1AY, ELANE,
ELP5, EMX2, EPB41L4B, ERG, F13A1, FABP4, FAM110B, FBN2, FLRT3, FMOD, FNDC3B, FOXA2, FOXD1, FRZB, FXYD6, GADD45G, GALNT3, GASK1B, GATA6, GIMAP4, GLO1, GNAS, GPM6A, GPR171, GRK5,
GZMA, GZMB, GZMK, HAS2, HEBP2, HLA-DQA1, HNRNPH3, HOXB7, ID1, IFI27, IFIT1, IL11RA, IL17RB, ITGA6, JADE2, KANK1, KCNS3, KCTD12, KDM5D, KLF2, LAMC1, LAPTM4B, LGR5, LRIG1, LTB,
MAF, MAN1C1, MANSC1, MAP7, MAPK13, MCM6, MCTP2, MECOM, MEIS2, MFAP2, MFAP4, MLLT3, MRPL23, MRPL9, MRPS16, MS4A3, MXRA5, MXRA7, MYB, MYO6, MYO7A, MZT2A, NDUFAF3, NEDD4, NGRN,
NME4, NPTX1, NRIP3, ODC1, OLFML3, OPTN, OTULINL, P2RY14, PBX1, PCLAF, PDE3B, PDZRN3, PERP, PFKM, PGGHG, PHACTR2, PITX1, PLAAT3, PLBD1, PLS3, PMF1, PMP22, POLR2L, PPP1R3C, PRC1,
PRKD3, PROCR, PRTN3, PXDN, QDPR, RAB13, RASA4, REEP1, REG3A, RESF1, RET, REXO2, RFX5, RHOB, RHOBTB1, RHOD, RNASE1, RNF167, RNF43, RPS4Y1, RPS5, S100A10, SAMSN1, SCGN, SCYL3,
SELENBP1, SETBP1, SHB, SLC20A1, SLC2A4RG, SLC35B1, SLC75A1, SMAD7, SNRNP25, SOX11, SOX9, SPATS2L, SPON1, SRSF7, SST, STK38L, STMN2, SUCO, SYT11, TAF10, TCF12, TENM3, TGFBR3, TLR4, TMEM106C,
TMEM97, TNIK, TOR1AIP1, TOX3, TPD52L1, TRA2B, TRAF5, TRMT112, TSPAN8, TSPOAP1, TTC17, TUFT1, VCAM1, VSIG4, WWTR1, ZBTB20, ZNF423, ZNF544, ZNF586, ZNF589

Down-regulated or lower (240):
CSRP1, ANKRD10, IER5, ACSF2, TMED5, ACSL4, HOMER1, MXI1, IRS2, ZYX, MAOA, PLD3, MAGEA6, RAPGEFL1, S100A2, KRT15, MT1H, PIP, FABP7, SH2B2, KRT7, C3, CCDC92, SLPI, MYLK,
CHIC2, CRELD2, CAT, FGG, BASP1, SFRP1, PPBP, SLC26A3, PRKACB, EYA2, HSD11B1, SIGLEC15, MS4A1, TNFAIP2, MT1HL1, CSTA, TIMM9, MLPH, TMEM45A, MYBPC1, SCGB2A2, SLC7A1, CLCA4, KRT17, CFH,
CBS, ADM, KLK11, LY86, RSRP1, PDLIM5, TAGLN, SMARCD3, FKBP5, CREB3L1, USP6NL, PALLD, GOLGA8A, ADORA2B, PRAME, HSPA2, ACSBG1, CCNB1, STAR, CHL1, KRT81, CLGN, AHR, LY6D, HSPA8,
TBC1D31, PTN, CELSR2, SERPINA3, TRPM4, SPCS3, RGCC, TRIM29, KIF14, CHI3L1, KYNU, GREB1, FZD6, MMP7, LGALS3BP, MT1E, CXCL8, IL1RN, CPS1, KRT23, CD55, RUNX3, TMEM38B, RPL36AL, ADO,
NLGN4X, OPRPN, TRIB2, APOD, ZNF185, SPRY2, CRK, MBOAT7, ANXA1, HOPX, IKZF1, GPR137B, MT1X, LMO2, ANPEP, SNAPC1, RBM3, KRT5, RCAN1, BID, MUC4, BCL2A1, MUC5B, RAP2A, SORD,
F2R, GPNMB, MSMB, EGLN1, PLAT, PF4, RGS10, CLDN8, FABP5, ACSL1, DERL1, HK2, UBE2G2, ACSL3, ELOVL5, MPC1, SLC6A14, SERINC5, TFAP2C, MAPKAPK2, MAGEA3, CNPY3, UGT2B28, A2M, RARRES1,
VDAC1, CD86, SLC7A11, IL7R, ALCAM, MAGEA12, GLUL, SLC25A5, MYBL1, APOC1, ZNF277, TBC1D9B, CAST, INHBB, SOX10, MAP1LC3B, NTRK2, GLIPR1, WASL, LCP1, CCNG1, MSMO1, IGF2BP3, STAP2, TF,
NANS, DBI, HMG20B, BRD4, PI4KA, TMEM255A, E2F2, HOOK2, TAGLN2, OPN3, TMT1A, AQP9, MZB1, OXTR, ASS1, CTSL, RCN1, PARM1, DDIT4, ALOX15B, PRKCH, EDN3, ACAT2, AGA, CEBPD,
RAB11FIP1, SGK1, WNT5A, ACTA2, SEL1L3, SCD, NT5E, GSDME, PCTP, SSX1, LITAF, TFRC, MTHFD2, DNAJB9, FADS1, ZMAT3, CP, GABRP, EGR2, MPZL2, DHRS2, ELOVL2, NOTCH3, ST3GAL6, CD40,
HPRT1, FKBP11, PDIA4, DNAJB6, PLIN3, CD1B, OGFRL1, IL1RAP, KRT14, INSIG1, IGFBP1, TTC3, CYP4B1, GDF15, PTX3
